CBX5
Homo sapiens, Harmonizome dataset LINCS L1000 CMAP CRISPR Knockout Consensus Signatures

chromobox homolog 5. This gene encodes a highly conserved nonhistone protein, which is a member of the heterochromatin protein family. The protein is enriched in the heterochromatin and associated with centromeres. The protein has a single N-terminal chromodomain which can bind to histone proteins via methylated lysine residues, and a C-terminal chromo shadow-domain (CSD) which is responsible for the homodimerization and interaction with a number of chromatin-associated nonhistone proteins. The encoded product is involved in the formation of functional kinetochore through interaction with essential kinetochore proteins. The gene has a pseudogene located on chromosome 3. Multiple alternatively spliced variants, encoding the same protein, have been identified. [provided by RefSeq, Jul 2008] (NCBI Entrez Gene Database, 23468)

Link: https://ncbi.nlm.nih.gov/gene/23468
Set type: gene perturbation
Association: gene-gene associations by differential expression of gene A following perturbation of gene B
Measurement: gene expression by L1000 assay

Increased expression (250):
TACSTD2 EIF5 TNFSF10 TUBB6 S100A8 S100A9 COG7 ATF3 CXCL8 TM4SF1 SLPI MYO1B RGCC IL1RN FAIM KYNU SLC6A14 TFRC CYP4B1 RSL1D1 ELL2 PAK1 XIC LAMP3 LITAF
SMYD2 PPP1R15A TPM4 EGR2 CD55 FGG IFI44L BTG3 PFKP MAFF REEP5 MICAL2 SELL NELL2 CLNS1A RALB CCL20 CES1 CPD BCL2A1 TNFRSF12A NMD3 SH3GLB1 CCNB1IP1 MYO5A
CXADR EPCAM TNFAIP3 ANXA3 EXOC5 KPNA4 UBFD1 YIPF5 SPATS2L FN1 CXCL10 RGS10 HACD1 B3GNT2 SORT1 VAMP8 PHLDA2 KRT17 TGM2 SERPINB2 PTGS2 RPS6KA3 STAT3 CITED2 SPRR3
ALOX5AP LCP1 CCDC6 COPS2 PLS3 KMO PIEZO2 ARHGEF3 NQO1 PIK3CB GRAMD2B CADM1 TCTA ADAM10 DNAJA1 TIGAR SERPINH1 FOSL2 ARPC5 LCP2 AK4 OPN3 S100A7 AP1S2 MAPK6
UGP2 YME1L1 KLF6 CORO1C RBMS1 PRKCH MNDA ZYX GDI2 EYA2 ANXA1 MAL GPATCH8 VLDLR ACP1 DNAJB9 HSPD1 MICA IDE MIR22HG CSTA ALG8 PMAIP1 LBH FOSB
DUSP2 LAMB3 YAP1 SLC2A3 CDKN1A PEA15 TNFSF4 KDM3A OAS2 MDFIC MYD88 EIF2S2 ATP6V1D LY96 USP18 GSPT1 BMPR2 NEU1 RAB3GAP2 GDE1 KCTD20 MAN2A1 SCEL NFYA MX1
ASNS USP15 RAB6A ITGAM PSMB5 ME2 POLDIP2 CAPRIN1 ITGB2 STAM CEMIP ZMYND11 JUNB TRAM1 HSP90AB1 CCT4 CCR7 CYP1A1 BCAT1 AKAP9 RFC2 DHRS9 WAC GNA13 FCMR
MYO1C STX12 ADPRM DEFB4A NCF2 CEP70 F2RL1 S100A2 MED6 PLAUR TAGLN2 RELB NRBF2 TFDP2 ODC1 KRT13 MRS2 SERPINB1 IFI44 GPR183 IFIH1 STAT1 ATG5 ERAP2 MARCHF7
RIT1 ATP6V1C1 STEAP1 TJP2 NPM1 LCN2 PHF11 RNF7 RNF128 SLC7A11 GBP1 CMAHP RANBP9 PIP5K1A CNPY3 SH3YL1 ITCH GPC3 TREM1 MEF2A GCLC ZNF394 MPHOSPH8 PLK3 PSMD8
NREP PHACTR1 PLIN3 DBT DAZAP2 CTSB ASNSD1 CCNA1 OLR1 CD99 ATF4 GLUL ENO2 DHRS2 DCUN1D4 NDUFAB1 AFP STXBP6 IL2RG MAPK1 CARMIL1 SCGB1A1 ATAD2 S100A10 SHTN1

Decreased expression (249):
CXCL14, CDC20, HMGCS1, OLFM4, IGFBP5, CXCL12, MAP7, METRN, PDGFRA, SSBP2, NTRK2, RGS5, ADIRF, CLU, TFF3, TFF1, DLK1, ZNF423, PCDH9, FSTL1, CILP, COL6A2, PDGFD, HOXC6, APOD,
GPSM2, SYNM, PPP1R3C, SCGB1D2, PRSS3, GNA11, REG3A, VCAM1, VPREB3, JCHAIN, WDTC1, ZBTB20, FGFR1, LGALS4, DEFA5, NNMT, FBLN2, TXLNA, SLC38A1, SOX9, PTGDS, KRT20, RPS4Y1, EEF1A2, PLA2G2A,
ZBTB18, MUC2, SPOCK1, PRUNE2, CCL19, FRZB, DPYSL2, CFD, TXNIP, EPHB2, PCK1, SKP2, KANK2, CEACAM5, CD320, CDH17, PCCA, TIMM17B, RAPSN, CLCA1, MGP, SCRG1, CDKN1B, LPAR1, SDC3,
CTBP2, C1R, PDGFRL, COMP, COL14A1, MAB21L2, FASN, MMP3, COLEC12, ADD3, GUSB, PLSCR4, SERPINE2, TOB1, MACROD1, SH3BGRL, PTP4A2, NFASC, FADS1, MYBL1, LDOC1, EIF5A, TLR4, COL4A3, FABP1,
ISYNA1, TMEM176B, FOXF1, ALDOB, ISL1, SPARC, AQP1, AMIGO2, SLIT2, DACH1, GNG12, GAS1, CPS1, DPYSL3, ADRA2A, PSD3, MYH11, SPRY2, SLC26A3, HMCES, NOVA1, GAREM1, HELLS, CHEK2, TRIM8,
PFKFB3, NEBL, IL13RA2, EPHA3, TPSAB1, TECR, DEFA6, LTBP4, SLC26A2, SCUBE2, SEMA5A, PXMP2, INTS1, MMP2, CCNF, SKIC2, NMU, MFAP2, NFIB, CCL21, SLC25A1, JAM3, MTCL1, XPNPEP1, THBS4,
MICALL2, KRAS, ITGA8, ANPEP, IGFBP6, SPINK4, NME3, CIAO3, SFRP1, ANGPTL2, LMNB1, HEPH, ACADVL, CFH, UNG, PCP4, VTCN1, GNG11, DDR2, CASP2, SERPINB5, BGN, DPEP1, PTCH1, PCSK1,
HIP1R, THOC6, ATP2A3, LOXL1, RAB8A, COL6A1, CPE, HMGCS2, REG1B, FHL1, ZSCAN18, GATA3, CDKN2C, GPA33, EFNB2, POU2AF1, NID2, CD9, PLAAT3, SEMA6A, PPP3CA, CXCL6, PLEKHM1, ABCA2, RET,
EFHD2, RGS13, PDZRN3, ADAMDEC1, HMGB2, KCNJ16, MGLL, WLS, SPINK1, SRPX, ECM1, NEAT1, SLC3A1, ID1, COL3A1, EIF1AY, ACKR3, KDM5D, FGFR3, COL1A2, IFI6, FBXO2, BUB3, CPT1A, FABP4,
ARHGEF40, FBN2, MAZ, ARHGAP29, EVA1B, KLF5, LONP2, PLEKHA5, HADHA, CYFIP2, LGR5, HMGB1, PMP22, ELAC2, CCNG2, NAA40, PFKM, CHST15, AOX1, OSR2, GTSE1, HNRNPA0, ALDH2, DCLK1
